Organism: Homo sapiens
Source: Enrichr library Proteomics Drug Atlas 2023
Set type: proteins whose abundance changes after treatment with a compound
Resource: https://www.nature.com/articles/s41587-022-01539-0

Up-regulated or higher (146):
- MROH6 (maestro heat like repeat family member 6)
- ALKBH7 (alkB homolog 7, RNA demethylase)
- HPSE (heparanase)
- KIAA1143 (KIAA1143)
- SLC25A39 (solute carrier family 25 member 39)
- TIGD5 (tigger transposable element derived 5)
- CREB3L2 (cAMP responsive element binding protein 3 like 2)
- RAB40C (RAB40C, member RAS oncogene family)
- ZSCAN25 (zinc finger and SCAN domain containing 25)
- LIME1 (Lck interacting transmembrane adaptor 1)
- B4GALT2 (beta-1,4-galactosyltransferase 2)
- SOX13 (SRY-box transcription factor 13)
- MZT2B (mitotic spindle organizing protein 2B)
- AASDH (aminoadipate-semialdehyde dehydrogenase)
- CYTH3 (cytohesin 3)
- LIMCH1 (LIM and calponin homology domains 1)
- TMEM237 (transmembrane protein 237)
- PPP1R35 (protein phosphatase 1 regulatory subunit 35)
- DPY19L2 (dpy-19 like 2)
- ZNF354B (zinc finger protein 354B)
- KIAA1210 (KIAA1210)
- RIPK4 (receptor interacting serine/threonine kinase 4)
- TRAK2 (trafficking kinesin protein 2)
- GEMIN7 (gem nuclear organelle associated protein 7)
- BOK (BCL2 family apoptosis regulator BOK)
- SP4 (Sp4 transcription factor)
- LRIG3 (leucine rich repeats and immunoglobulin like domains 3)
- TTC3 (tetratricopeptide repeat domain 3)
- AHI1 (Abelson helper integration site 1)
- ZNF174 (zinc finger protein 174)
- SH2B3 (SH2B adaptor protein 3)
- LYST (lysosomal trafficking regulator)
- ZBTB43 (zinc finger and BTB domain containing 43)
- SNRPF (small nuclear ribonucleoprotein polypeptide F)
- ALKBH5 (alkB homolog 5, RNA demethylase)
- KRT222 (keratin 222)
- TRO (trophinin)
- HSF2 (heat shock transcription factor 2)
- KIF1B (kinesin family member 1B)
- GRHL1 (grainyhead like transcription factor 1)
- SGSH (N-sulfoglucosamine sulfohydrolase)
- IKZF5 (IKAROS family zinc finger 5)
- RBX1 (ring-box 1)
- RGS12 (regulator of G protein signaling 12)
- S100PBP (S100P binding protein)
- ZNF691 (zinc finger protein 691)
- POLE3 (DNA polymerase epsilon 3, accessory subunit)
- MBP (myelin basic protein)
- TXNDC16 (thioredoxin domain containing 16)
- NRIP1 (nuclear receptor interacting protein 1)
- PINX1 (PIN2 (TERF1) interacting telomerase inhibitor 1)
- ZNF587B (zinc finger protein 587B)
- TIAM2 (TIAM Rac1 associated GEF 2)
- RNF4 (ring finger protein 4)
- TRAIP (TRAF interacting protein)
- HOXB9 (homeobox B9)
- TAF9B (TATA-box binding protein associated factor 9b)
- CCDC88A (coiled-coil and HOOK domain protein 88A)
- IER2 (immediate early response 2)
- PPTC7 (protein phosphatase targeting COQ7)
- GAS2L1 (growth arrest specific 2 like 1)
- BICRAL (BICRA like chromatin remodeling complex associated protein)
- LNX2 (ligand of numb-protein X 2)
- CCDC112 (coiled-coil domain containing 112)
- EAF2 (ELL associated factor 2)
- USP19 (ubiquitin specific peptidase 19)
- AUNIP (aurora kinase A and ninein interacting protein)
- SCARA3 (scavenger receptor class A member 3)
- HIVEP1 (HIVEP zinc finger 1)
- AP4M1 (adaptor related protein complex 4 subunit mu 1)
- VAMP8 (vesicle associated membrane protein 8)
- TMT1A (thiol methyltransferase 1A)
- ZNF724 (zinc finger protein 724)
- BDNF (brain derived neurotrophic factor)
- NIN (ninein)
- AMPD1 (adenosine monophosphate deaminase 1)
- PER2 (period circadian regulator 2)
- FAM133B (family with sequence similarity 133 member B)
- AXIN2 (axin 2)
- PDIA4 (protein disulfide isomerase family A member 4)
- FBXW2 (F-box and WD repeat domain containing 2)
- FAM117A (family with sequence similarity 117 member A)
- JDP2 (Jun dimerization protein 2)
- FAM234B (family with sequence similarity 234 member B)
- SBSN (suprabasin)
- DNAH12 (dynein axonemal heavy chain 12)
- ADGRL1 (adhesion G protein-coupled receptor L1)
- SLC27A3 (solute carrier family 27 member 3)
- BCL2L12 (BCL2 like 12)
- TFAP2E (transcription factor AP-2 epsilon)
- TIMM13 (translocase of inner mitochondrial membrane 13)
- ITPRIPL1 (ITPRIP like 1)
- MINDY4 (MINDY lysine 48 deubiquitinase 4)
- DES (desmin)
- FBN3 (fibrillin 3)
- MCOLN1 (mucolipin TRP cation channel 1)
- TRNP1 (TMF1 regulated nuclear protein 1)
- EFCAB14 (EF-hand calcium binding domain 14)
- SDC1 (syndecan 1)
- VWA5B2 (von Willebrand factor A domain containing 5B2)
- PUM1 (pumilio RNA binding family member 1)
- STON2 (stonin 2)
- ZMYM6 (zinc finger MYM-type containing 6)
- NAA38 (N-alpha-acetyltransferase 38, NatC auxiliary subunit)
- DTD2 (D-aminoacyl-tRNA deacylase 2)
- UBXN2B (UBX domain protein 2B)
- KMT2C (lysine methyltransferase 2C)
- PABPC1 (poly(A) binding protein cytoplasmic 1)
- STK17B (serine/threonine kinase 17b)
- PLAAT3 (phospholipase A and acyltransferase 3)
- TRIR (telomerase RNA component interacting RNase)
- KLHL5 (kelch like family member 5)
- CCNE2 (cyclin E2)
- PLAUR (plasminogen activator, urokinase receptor)
- MARK4 (microtubule affinity regulating kinase 4)
- SNTA1 (syntrophin alpha 1)
- SMARCD3 (SWI/SNF related BAF chromatin remodeling complex subunit D3)
- NOP16 (NOP16 nucleolar protein)
- TATDN2 (TatD DNase domain containing 2)
- MAP3K12 (mitogen-activated protein kinase kinase kinase 12)
- TRAM2 (translocation associated membrane protein 2)
- INO80C (INO80 complex subunit C)
- LMO4 (LIM domain only 4)
- TRIM62 (tripartite motif containing 62)
- MOCS1 (molybdenum cofactor synthesis 1)
- MTF1 (metal regulatory transcription factor 1)
- RNASEH2C (ribonuclease H2 subunit C)
- ZBTB47 (zinc finger and BTB domain containing 47)
- COX10 (cytochrome c oxidase assembly factor heme A:farnesyltransferase COX10)
- VCF1 (VCP nuclear cofactor family member 1)
- ISCA2 (iron-sulfur cluster assembly 2)
- RGN (regucalcin)
- ZSCAN29 (zinc finger and SCAN domain containing 29)
- DDX11 (DEAD/H-box helicase 11)
- NARF (nuclear prelamin A recognition factor)
- RARA (retinoic acid receptor alpha)
- EPS15 (epidermal growth factor receptor pathway substrate 15)
- SYNE1 (spectrin repeat containing nuclear envelope protein 1)
- SPATA2 (spermatogenesis associated 2)
- SESTD1 (SEC14 and spectrin domain containing 1)
- NXT1 (nuclear transport factor 2 like export factor 1)
- RAB24 (RAB24, member RAS oncogene family)
- SLC35B3 (solute carrier family 35 member B3)
- ELOF1 (elongation factor 1)
- RFNG (RFNG O-fucosylpeptide 3-beta-N-acetylglucosaminyltransferase)
- AKTIP (AKT interacting protein)

Down-regulated or lower (144):
CCNDBP1, GDE1, PTPN18, CCAR2, SLC4A11, PAFAH1B2, LATS2, MFAP3, NEDD8, PRKD3, LSM5, ZNF714, SH3GLB1, SELENOF, RAB8B, TBC1D16, ATP6V0A1, NCOR1, TNNC2, KANK3, PFDN1, FBXO33, HYPK, ZNF175, ATOX1,
NIPA1, TMSB10, AKR1B1, HDHD3, CTSB, MICOS10, TMEM14C, ZMYM5, GNAI2, IFIT3, DZIP3, FZD2, NDUFAB1, PCDH1, NOTCH3, TOR1B, MXRA7, RAD51D, KDM6B, NABP1, ADGRG1, SLC38A2, FAM219B, CDKN1A, DDTL,
ABCC9, ZNF205, PPP1R2B, TRIM29, CILP2, DOHH, BAG4, RPL11, SPTBN4, KLK6, PGRMC1, ZNF623, GON7, BNIP2, SOS2, ESYT2, MGMT, ALG10B, ACTBL2, BET1, ARHGEF35, SRXN1, PRPS1, HSBP1, TMEM135,
CLTA, HMGN4, MAP2, ZNF564, TMUB2, OSBPL7, TMC4, PET100, FGFR1OP2, ZFHX4, FKBP1A, DEPTOR, SKP1, APOBEC3C, PRR14, UBE2NL, FBXW4, FHL1, NEDD4, ZNF675, PRNP, NIPSNAP3A, CALU, ALG14, ZBTB7B,
FGGY, CFAP57, JOSD1, RNF126, LRP10, GNS, PNPLA2, MFAP3L, NUP62, PDP2, PUS10, ZNF417, DBI, RABEP2, CLN3, SLC41A2, TM7SF3, ATE1, CAV2, CYP4F11, FAM241B, CCDC150, SMIM26, PCSK9, UNC13D,
TMED5, CRAT, RIC1, MRPS18C, GALNT13, IFITM3, PEA15, MAT1A, ZNF320, DNAH2, CPLANE1, FGFBP1, TPP1, PKM, ADCY5, HLA-B, CDIPT, CHCHD4, HSPA14

Set: 5-R-Rivaroxaban
